Organism: Homo sapiens
Source: CM4AI KOLF21J CRISPRi Gene Perturbation Atlas, Harmonizome

Up-regulated genes (276):
NEK8, RAI2, ANKRD53, STX2, RPF2, P2RX2, TEKT4, CDCP2, TAS1R1, TLCD2, UPP2, MPV17, BCAP31, IL40, GNAT3, FOXN4, MRPL33, LTBP4, SMTNL1, NAPB, LY6G6D, SLC10A6, SLC36A3, TCEA3, PPP1R21,
DCTN1, BIRC2, IGFL3, GPR3, APOB, RAB7B, PTGS1, LYZL1, MYRIP, CHCT1, AADACL3, CORO6, NUB1, P2RY2, SDR16C5, DAND5, CHAD, SAMD15, ANXA1, GJA3, PGAM4, TAF9B, VPREB3, NLRP1, GABRG1,
ANKRD27, FOXJ1, TSPAN5, PLEKHM1, NOS2, CLCNKA, YJU2, SCN2A, GNL3L, RANBP9, CCR3, MEFV, ANKRD28, HAPLN2, SDE2, POU5F1, RABGGTA, ADTRP, XCR1, ADAMTS1, PMM1, GLI1, BSND, MYBPHL, VIT,
ALG1L2, ARHGAP40, UNC93A, CIMIP5, WDFY4, TM4SF1, INHBB, SPNS2, MARCOL, LYST, HIGD1B, DTX1, F13B, RPUSD4, FBRS, HIPK4, SLC26A9, KCNK13, EIF2S2, SP1, ZNF106, RBP4, MNX1, CAPN10, OR2AG2,
APBB3, EMILIN1, TMEM74B, LINGO3, ARHGAP30, PENK, WFDC1, ZNF574, PNLDC1, NLRP9, RAPSN, TRIM65, MS4A18, SLC15A5, KLHDC1, PRR18, GOLT1A, CATSPERH, JSRP1, FKBP6, CXorf65, ZNF541, OTOF, SFXN3, EMILIN2,
GABRB3, TOMM6, RNF26, KLHL6, POLR1H, CR1, NFIX, SPNS3, SETD1B, OVOL3, ZDHHC11B, CFAP119, EDARADD, JAML, C3orf80, PDZD7, CHP2, RPP38, IDH3B, TRIM46, NECTIN4, IL17RE, HS3ST6, TSHZ1, SPAAR,
TMEM125, TNNI1, CTRC, FEZF1, C5orf46, ALAS2, ITGAM, ALDOB, ARHGAP36, SDHAF3, PFN4, NLRP10, STX11, GGTA1, CDK2AP1, NCAPG, GAD1, NME7, TRIM28, GTF3A, BOLL, PARP10, LIMA1, C6orf118, ZNF703,
TM4SF19, TMEM218, DNAAF1, STK17A, ZNF324B, CFAP97D2, CDH23, OVCH1, XK, ATAD3C, TREX2, ERICH4, BRCA1, KHDC1L, MAPKAP1, STAB1, ACCS, SEL1L2, CLEC14A, FAHD2A, BATF2, OOSP1, VMAC, ZBTB16, H2BW1,
GLRA3, CLRN2, PRSS22, NGEF, ADAMTS18, TEX19, NSG1, KCNK1, CNTN1, HBB, COL7A1, VAV1, CHTF8, CPLANE2, SLC2A4, HSD3B2, SLC10A3, DDX52, CXCR4, ERFL, CCL5, LSP1, CYP3A7, SPOCK2, CAPNS1,
MKRN3, ATP13A3, RNASE7, MYH7B, LOC124906892, TPSD1, TPTE2, HTD2, RETREG3, POLK, AWAT1, RPS19BP1, ACVRL1, KIF4B, SCNN1D, STMN4, FOXD1, SAMD11, TNFAIP3, GOLGA6B, STYXL2, PHF20L1, SLC67A1, SLC16A8, IDI2,
TUBB1, GABRA6, NKAPL, OR56B2, BIRC3, MPL, TSGA13, PRB1, MSLN, TMEM33, RAB37, PILRB, GSG1L, EMP1, RNASE11, ZC3H12D, EDIL3, SLC22A11, ZNF547, SLC30A4, LRRC73, SCAMP1, ERFE, GRIN3A, CORIN,
DENND2D

Silenced gene: WDR44
